Set: Down-regulated Genes In Friedreich Ataxia Vs Control Fibroblasts GSE104288
Species: Mus musculus
Database: Enrichr library HDSigDB Mouse 2021
Study: GSE104288
Set type: gene signatures collected for Huntington's disease research
Resource: https://www.hdinhd.org/

Genes (451):
Arhgef19, Meis3, Hoxa13, Gemin8, Cfi, Dph5, Nfe2, Plppr4, Cited2, Hhipl2, Clec11a, Vwa1, Dnah10, Pex11g, Smpd3, Rap1gap2, Rps3, Bst1, Psmb10, C1qtnf4, Def6, Foxc1, Marchf10, Lgals1, Capsl,
Rtn4r, Pgbd5, Atp6v1g3, Tox, Tle6, Agbl2, Septin4, Rpl18, Coro2a, Loxl2, Tbx2, Lum, Rab38, Fahd2a, Sardh, Lrig3, Gdpd5, Ifit2, Ccdc71l, Rpl21, Eif4b, Etnk2, Il7r, Six1, Ccnb1ip1,
Aplp1, Lamb3, Ankrd65, Drc12, Gprc5a, Fzd2, Hoxd10, Thyn1, Krt19, Fam43a, Prrt2, Bdnf, Gli2, Nlgn1, Osbpl7, Pcdhgb5, Tia1, Mb21d2, Zmynd15, Ptgs2, Sel1l3, Trim50, Dlg3, Thsd7b, Cpa4,
Gabra5, Lrrc24, Adap2, Nr2f2, Phyhd1, Rpl22l1, Rpl17, Sim2, Igbp1, Frmd3, Meis2, Psmb9, Trpc5, Amph, Lhx9, Eif4a2, Plin1, Atxn7l2, Zp3, Kirrel3, Ifitm1, Sowahd, Rps8, Adam8, Krt4,
Ppp1r3c, Fer1l4, Phgdh, Rtn4rl1, Meis1, Nomo1, Cdk3, As3mt, Mkx, Nes, Vash1, Samd14, Flrt3, Mapk11, Lmntd2, Clcnkb, Ptn, Csrp2, Tbx1, A2m, Pcdhga8, Slc45a1, Vps37d, Eppk1, Fam167a,
Psmb8, Krtcap3, Hemk2, Folr1, Lbh, Ifit1bl1, Elmo3, Efnb3, Trhde, Ano4, Nat8l, P3h3, Crip2, Mab21l1, Serpinh1, Rps29, F3, Sypl2, Pgm5, Tm6sf2, Gnai1, Cdkn1c, Ptprq, Psme1, Hcls1,
Mylk, Hoxa10, Acsf2, Cacna2d3, Plekha2, Frmpd4, Mei4, C4b, Tdrp, Socs1, Slc14a1, Onecut2, Smarcd3, Plac8, Tfap2a, Rpl3, Gipc3, P3h2, Izumo4, Atp1b1, Bcam, Rsrp1, Pex11a, Msx2, Col8a1,
Lhb, Tent5b, Pgghg, Ifitm2, L3mbtl3, Rmrp, Ucn, Mapk15, Pitpnm3, Abcc6, Rpl5, Sema3d, Dll4, Efemp1, S100a6, Irf6, Gria1, Celsr3, Tnfrsf25, Il27ra, Rps6ka6, Pcdhga6, Trpc4, Alkbh7, Mfsd2b,
Cys1, Prkcz, Adra1d, Tbx5, F7, Pdzd7, Pla2g6, Ppm1n, Hoxc10, Syngr3, Klf2, Prdx6, Aldh2, G0s2, Psma5, Ano3, Eif3e, Rpl10a, Col5a3, Krt8, Prkd1, Sfmbt2, Papln, Fsd1, Pex6,
Hspb3, Sez6l2, Cebpd, Cdc42ep5, Nek7, Sema3b, Rab39b, Clec3b, Rpl15, Tgfbr3l, Thg1l, Bok, Pde5a, Dynlt5, Crip1, Camk1g, Gas5, Foxd2, Ajuba, Hoatz, Dbndd2, Fmc1, Dlk2, Vat1l, Rps14,
Kif26b, Naaladl2, Ttyh2, Ap4s1, H4c14, Rpl10-ps3, Haao, Rpl9, Tcea3, Nme3, Gmpr2, B3galt5, Ntn4, Rasl11a, Il17b, Dlx1, Lin7a, Nudt10, Bex1, Trim7, Uba7, Syngr1, Sdr42e1, Rpl7a, Tmem130,
Miat, Flt1, Samd12, Rom1, Rps4x, Ntng2, Unc13d, Plppr3, Tent5c, Skp2, F10, Tmem190, Rn7sk, Tceanc, Mdp1, Gfap, Aff3, Vsir, Tafa5, Sall2, Rxfp4, Elfn2, Sigirr, Etfrf1, Drp2,
Ttc36, Myo15b, Ehbp1, Atp6v1g2, Ptprh, Zbtb12, Rhob, Cdin1, Cbs, Gcnt4, Ptger1, Rnf207, Trmt9b, Nqo1, Plk2, Syt16, Cav3, Rarres1, Tmem240, Ccdc184, Ccdc78, Slc38a2, Insrr, Pear1, Adhfe1,
Rps2, Egr3, Abca5, Klf15, Tpm2, Klhdc9, Stab2, Ntf3, Ass1, Wnt5a, Pde4b, Socs2, Shroom3, Ssbp2, Tspoap1, Rasl10b, P4htm, Gchfr, Cpt1c, Wnt2b, Nthl1, Six2, Csdc2, Leng9, Hoxa11,
Odad2, Gtf2ird2, Kif5a, Igfbp3, Rab33a, Arap3, Map6, Slc16a4, Apoc1, Gpr162, Ctrb1, Armc12, Slc16a11, Ifitm5, Crim1, Lrrc71, Grin3b, Plcb1, Trpc6, Snhg8, Vwa7, Gng7, Sorl1, Map2k6, Rassf5,
Snhg18, Bcat1, Tnnt1, Rps7, Rgs10, Slc35a1, Thpo, Olr1, Pcdhgb4, Fbn2, Nxnl2, Susd3, Rcbtb2, Pcdhga7, Ermap, Isg20, Scn1b, Bpi, Ntrk1, Ccdc188, Pdgfa, Chrd, Tbc1d2, Ing4, Fzd6,
Mir100hg, Serpinb7, Hsbp1, Zfp92, Cnksr3, Lrrc56, Sulf1, Pycard, Map3k5, Gata2, Icam5, Cadm1, Igfbp6, Cdc42ep3, Ap1s2, Agrn, Elfn1, Grpr, Tcp11, Pfn2, Tekt2, Tom1l1, Slc67a1, Lrrc1, Egfl7,
Rps15a, Eef2, Fam171b, Chrm2, Pth1r, Tmem256, Stx11, C1ql1, Nos3, Hand2, Dnase1l1, Accs, Ctsc, Prss12, Slc7a11, Tmem121, S1pr1, Fxn, Cabcoco1, Unc13a, Rgl3, Fam241b, Slc8a1, Gck, Rpl27a,
Rpsa
